Ivabradine (hydrochloride)_HOP62
Homo sapiens, Harmonizome dataset Tahoe Therapeutics Tahoe 100M Perturbation Atlas

Ivabradine (hydrochloride) perturbation in HOP62 cell line (Tahoe Therapeutics)

Set type: drug perturbation
Association: gene-drug perturbation associations by differential expression of gene following drug perturbation
Measurement: gene expression by RNA-seq

Increased expression (100):
- ERRFI1 (ERBB receptor feedback inhibitor 1)
- UACA (uveal autoantigen with coiled-coil domains and ankyrin repeats)
- FAM13A (family with sequence similarity 13 member A)
- MYH9 (myosin heavy chain 9)
- GBE1 (1,4-alpha-glucan branching enzyme 1)
- FLNB (filamin B)
- COL5A1 (collagen type V alpha 1 chain)
- MCL1 (MCL1 apoptosis regulator, BCL2 family member)
- P4HA1 (prolyl 4-hydroxylase subunit alpha 1)
- NPM1 (nucleophosmin 1)
- NDRG1 (N-myc downstream regulated 1)
- COL7A1 (collagen type VII alpha 1 chain)
- PRELID2 (PRELI domain containing 2)
- MAP4K4 (mitogen-activated protein kinase kinase kinase kinase 4)
- ENO1 (enolase 1)
- NGLY1 (N-glycanase 1)
- ITPR3 (inositol 1,4,5-trisphosphate receptor type 3)
- RPL3 (ribosomal protein L3)
- PCBP3 (poly(rC) binding protein 3)
- KLF7 (KLF transcription factor 7)
- BNIP3 (BCL2 interacting protein 3)
- SHB (SH2 domain containing adaptor protein B)
- JARID2 (jumonji and AT-rich interaction domain containing 2)
- SFPQ (splicing factor proline and glutamine rich)
- TNS1 (tensin 1)
- RUNX1 (RUNX family transcription factor 1)
- SEPTIN9 (septin 9)
- VEGFA (vascular endothelial growth factor A)
- NFE2L1 (NFE2 like bZIP transcription factor 1)
- SLC6A6 (solute carrier family 6 member 6)
- PCBP2 (poly(rC) binding protein 2)
- ENO2 (enolase 2)
- CD109 (CD109 molecule)
- UBA6 (ubiquitin like modifier activating enzyme 6)
- CAPRIN2 (caprin family member 2)
- COL6A3 (collagen type VI alpha 3 chain)
- PPFIBP1 (PPFIB scaffold protein 1)
- PDE10A (phosphodiesterase 10A)
- CEP192 (centrosomal protein 192)
- LOX (lysyl oxidase)
- LRRFIP1 (LRR binding FLII interacting protein 1)
- RERE (arginine-glutamic acid dipeptide repeats)
- IQGAP3 (IQ motif containing GTPase activating protein 3)
- EIF4B (eukaryotic translation initiation factor 4B)
- ANKRD11 (ankyrin repeat domain 11)
- YEATS2 (YEATS domain containing 2)
- DOT1L (DOT1 like histone lysine methyltransferase)
- SPRED1 (sprouty related EVH1 domain containing 1)
- RASA3 (RAS p21 protein activator 3)
- NIBAN2 (niban apoptosis regulator 2)
- MSN (moesin)
- KHDRBS3 (KH RNA binding domain containing, signal transduction associated 3)
- UBR4 (ubiquitin protein ligase E3 component n-recognin 4)
- MLPH (melanophilin)
- INSIG2 (insulin induced gene 2)
- ASAP2 (ArfGAP with SH3 domain, ankyrin repeat and PH domain 2)
- BACE2 (beta-secretase 2)
- DTNA (dystrobrevin alpha)
- CDK19 (cyclin dependent kinase 19)
- KCNMA1 (potassium calcium-activated channel subfamily M alpha 1)
- SET (SET nuclear proto-oncogene)
- AMPD3 (adenosine monophosphate deaminase 3)
- RNF149 (ring finger protein 149)
- AXL (AXL receptor tyrosine kinase)
- HNRNPR (heterogeneous nuclear ribonucleoprotein R)
- ZNF148 (zinc finger protein 148)
- NAV2 (neuron navigator 2)
- EFNA5 (ephrin A5)
- SPAG9 (sperm associated antigen 9)
- ACTN1 (actinin alpha 1)
- IRS2 (insulin receptor substrate 2)
- DUSP6 (dual specificity phosphatase 6)
- EYA1 (EYA transcriptional coactivator and phosphatase 1)
- TAC4 (tachykinin precursor 4)
- SPTBN1 (spectrin beta, non-erythrocytic 1)
- L1CAM (L1 cell adhesion molecule)
- CAMTA1 (calmodulin binding transcription activator 1)
- FAM219A (family with sequence similarity 219 member A)
- SPAG5 (sperm associated antigen 5)
- RNMT (RNA guanine-7 methyltransferase)
- SMAD3 (SMAD family member 3)
- PLOD2 (procollagen-lysine,2-oxoglutarate 5-dioxygenase 2)
- WDR26 (WD repeat domain 26)
- RB1CC1 (RB1 inducible coiled-coil 1)
- P4HB (prolyl 4-hydroxylase subunit beta)
- DDIT4 (DNA damage inducible transcript 4)
- MYL6 (myosin light chain 6)
- APP (amyloid beta precursor protein)
- SDK1 (sidekick cell adhesion molecule 1)
- HPCAL1 (hippocalcin like 1)
- DLG1 (discs large MAGUK scaffold protein 1)
- HERC3 (HECT and RLD domain containing E3 ubiquitin protein ligase 3)
- SRP54 (signal recognition particle 54)
- DOCK5 (dedicator of cytokinesis 5)
- CCNL1 (cyclin L1)
- PTPRM (protein tyrosine phosphatase receptor type M)
- EHBP1L1 (EH domain binding protein 1 like 1)
- TPM3 (tropomyosin 3)
- UCHL1 (ubiquitin C-terminal hydrolase L1)
- PPP1R15A (protein phosphatase 1 regulatory subunit 15A)

Decreased expression (100):
- GAPDH (glyceraldehyde-3-phosphate dehydrogenase)
- VIM (vimentin)
- TMSB10 (thymosin beta 10)
- CXCL8 (C-X-C motif chemokine ligand 8)
- CD44 (CD44 molecule (IN blood group))
- IGF2 (insulin like growth factor 2)
- HSPA5 (heat shock protein family A (Hsp70) member 5)
- TPT1 (tumor protein, translationally-controlled 1)
- RPS6 (ribosomal protein S6)
- FN1 (fibronectin 1)
- IER3 (immediate early response 3)
- HSP90AA1 (heat shock protein 90 alpha family class A member 1)
- CCND1 (cyclin D1)
- CALM1 (calmodulin 1)
- SERPINE1 (serpin family E member 1)
- RPL35A (ribosomal protein L35a)
- FTL (ferritin light chain)
- RPL12 (ribosomal protein L12)
- RPS24 (ribosomal protein S24)
- CDH13 (cadherin 13)
- EGR1 (early growth response 1)
- TM4SF1 (transmembrane 4 L six family member 1)
- COL6A1 (collagen type VI alpha 1 chain)
- MT2A (metallothionein 2A)
- S100A10 (S100 calcium binding protein A10)
- RPLP1 (ribosomal protein lateral stalk subunit P1)
- RPL34 (ribosomal protein L34)
- EXT1 (exostosin glycosyltransferase 1)
- GNB1 (G protein subunit beta 1)
- ERO1A (endoplasmic reticulum oxidoreductase 1 alpha)
- HMGA1 (high mobility group AT-hook 1)
- TGFBI (transforming growth factor beta induced)
- P4HA2 (prolyl 4-hydroxylase subunit alpha 2)
- BICD1 (BICD cargo adaptor 1)
- ZFAND3 (zinc finger AN1-type containing 3)
- RRBP1 (ribosome binding protein 1)
- VDAC1 (voltage dependent anion channel 1)
- RPLP0 (ribosomal protein lateral stalk subunit P0)
- GNAS (GNAS complex locus)
- ANXA2 (annexin A2)
- TUBB (tubulin beta class I)
- LGALS1 (galectin 1)
- PDIA3 (protein disulfide isomerase family A member 3)
- NUCKS1 (nuclear casein kinase and cyclin dependent kinase substrate 1)
- NALF1 (NALCN channel auxiliary factor 1)
- RPS8 (ribosomal protein S8)
- MAP1B (microtubule associated protein 1B)
- HMGA2 (high mobility group AT-hook 2)
- RPL8 (ribosomal protein L8)
- MORF4L2 (mortality factor 4 like 2)
- EMP1 (epithelial membrane protein 1)
- RPS16 (ribosomal protein S16)
- LOC112694756 (uncharaterized LOC112694756)
- ITGB1 (integrin subunit beta 1)
- IGFBP3 (insulin like growth factor binding protein 3)
- TPI1 (triosephosphate isomerase 1)
- RPL32 (ribosomal protein L32)
- HDLBP (high density lipoprotein binding protein)
- STC1 (stanniocalcin 1)
- FBXO11 (F-box protein 11)
- DCBLD2 (discoidin, CUB and LCCL domain containing 2)
- CLMP (CXADR like cell adhesion molecule)
- RAB7A (RAB7A, member RAS oncogene family)
- WSB1 (WD repeat and SOCS box containing 1)
- MAP4 (microtubule associated protein 4)
- NFKBIZ (NFKB inhibitor zeta)
- ABL2 (ABL proto-oncogene 2, non-receptor tyrosine kinase)
- GLIS3 (GLIS family zinc finger 3)
- ARF1 (ARF GTPase 1)
- SLC16A3 (solute carrier family 16 member 3)
- RAI14 (retinoic acid induced 14)
- LMNA (lamin A/C)
- HNRNPA2B1 (heterogeneous nuclear ribonucleoprotein A2/B1)
- BTG1 (BTG anti-proliferation factor 1)
- RPS19 (ribosomal protein S19)
- FOSB (FosB proto-oncogene, AP-1 transcription factor subunit)
- TXNRD1 (thioredoxin reductase 1)
- CALM2 (calmodulin 2)
- FUS (FUS DNA/RNA binding protein)
- RPLP2 (ribosomal protein lateral stalk subunit P2)
- NF1 (neurofibromin 1)
- MAML3 (mastermind like transcriptional coactivator 3)
- INHBA (inhibin subunit beta A)
- RPL27A (ribosomal protein L27a)
- QKI (QKI, KH domain containing RNA binding)
- HMGB1 (high mobility group box 1)
- CANX (calnexin)
- TUBB6 (tubulin beta 6 class V)
- MKLN1 (muskelin 1)
- MAP1LC3B (microtubule associated protein 1 light chain 3 beta)
- UBE2E2 (ubiquitin conjugating enzyme E2 E2)
- ARIH1 (ariadne RBR E3 ubiquitin protein ligase 1)
- ZBTB20 (zinc finger and BTB domain containing 20)
- CDCP1 (CUB domain containing protein 1)
- TANC2 (tetratricopeptide repeat, ankyrin repeat and coiled-coil containing 2)
- NFKB1 (nuclear factor kappa B subunit 1)
- RPS21 (ribosomal protein S21)
- BCAT1 (branched chain amino acid transaminase 1)
- RPL28 (ribosomal protein L28)
- CLIC4 (CLIC family member 4)
